CA-65-MK91_10uM
Homo sapiens, Harmonizome dataset NIBR DRUG-seq U2OS MoA Box Gene Expression Profiles

Dose=10uM, Tosedostat targeting ANPEP, NPEPPS, LTA4H (Novartis, 15547703)

Link: https://pubchem.ncbi.nlm.nih.gov/compound/15547703
Set type: drug perturbation
Association: gene-drug perturbation associations by differential expression of gene following drug perturbation
Measurement: gene expression by RNA-seq

Increased expression (80):
- EIF4EBP1 (eukaryotic translation initiation factor 4E binding protein 1)
- UPP1 (uridine phosphorylase 1)
- PYCR1 (pyrroline-5-carboxylate reductase 1)
- TRIB3 (tribbles pseudokinase 3)
- DDIT4 (DNA damage inducible transcript 4)
- HMGA1 (high mobility group AT-hook 1)
- BLVRB (biliverdin reductase B)
- SLC1A5 (solute carrier family 1 member 5)
- RPL18A (ribosomal protein L18a)
- SLC3A2 (solute carrier family 3 member 2)
- FAU (FAU ubiquitin like and ribosomal protein S30 fusion)
- RPS5 (ribosomal protein S5)
- CEBPB (CCAAT enhancer binding protein beta)
- CHAC1 (ChaC glutathione specific gamma-glutamylcyclotransferase 1)
- RRP9 (ribosomal RNA processing 9, U3 small nucleolar RNA binding protein)
- SHMT2 (serine hydroxymethyltransferase 2)
- MFSD2B (MFSD2 lysolipid transporter B, sphingolipid)
- MT2A (metallothionein 2A)
- RPL28 (ribosomal protein L28)
- RPS11 (ribosomal protein S11)
- NUPR1 (nuclear protein 1, transcriptional regulator)
- SNU13 (small nuclear ribonucleoprotein 13)
- TMEM147 (transmembrane protein 147)
- TSPO (translocator protein)
- RPL37A (ribosomal protein L37a)
- VAPA (VAMP associated protein A)
- GSTP1 (glutathione S-transferase pi 1)
- TRAF1 (TNF receptor associated factor 1)
- RPS15 (ribosomal protein S15)
- TIMP1 (TIMP metallopeptidase inhibitor 1)
- SLC25A6 (solute carrier family 25 member 6)
- ECI1 (enoyl-CoA delta isomerase 1)
- DNPH1 (2'-deoxynucleoside 5'-phosphate N-hydrolase 1)
- PHC2 (polyhomeotic homolog 2)
- ATF4 (activating transcription factor 4)
- RPL15 (ribosomal protein L15)
- NOP16 (NOP16 nucleolar protein)
- NME1 (NME/NM23 nucleoside diphosphate kinase 1)
- SAA2 (serum amyloid A2)
- PHGDH (phosphoglycerate dehydrogenase)
- C12orf57 (chromosome 12 open reading frame 57)
- RPS18 (ribosomal protein S18)
- PSMB3 (proteasome 20S subunit beta 3)
- SRMS (src-related kinase lacking C-terminal regulatory tyrosine and N-terminal myristylation sites)
- PCK2 (phosphoenolpyruvate carboxykinase 2, mitochondrial)
- MMP9 (matrix metallopeptidase 9)
- COX6A1 (cytochrome c oxidase subunit 6A1)
- PHB2 (prohibitin 2)
- UBA52 (ubiquitin A-52 residue ribosomal protein fusion product 1)
- MTHFD2 (methylenetetrahydrofolate dehydrogenase (NADP+ dependent) 2, methenyltetrahydrofolate cyclohydrolase)
- KCTD15 (potassium channel tetramerization domain containing 15)
- RPS2 (ribosomal protein S2)
- RPL19 (ribosomal protein L19)
- KRT18 (keratin 18)
- PRRX2 (paired related homeobox 2)
- SPNS3 (SPNS lysolipid transporter 3, sphingosine-1-phosphate (putative))
- RPL37 (ribosomal protein L37)
- TRIM47 (tripartite motif containing 47)
- OAZ1 (ornithine decarboxylase antizyme 1)
- ZNF593 (zinc finger protein 593)
- CPNE6 (copine 6)
- SNRPD2 (small nuclear ribonucleoprotein D2 polypeptide)
- RPLP1 (ribosomal protein lateral stalk subunit P1)
- RPLP2 (ribosomal protein lateral stalk subunit P2)
- MYEOV (myeloma overexpressed)
- PES1 (pescadillo ribosomal biogenesis factor 1)
- SSR4 (signal sequence receptor subunit 4)
- TIMM44 (translocase of inner mitochondrial membrane 44)
- LY6E (lymphocyte antigen 6 family member E)
- PDLIM4 (PDZ and LIM domain 4)
- NDUFB9 (NADH:ubiquinone oxidoreductase subunit B9)
- SERPINH1 (serpin family H member 1)
- UBXN1 (UBX domain protein 1)
- NHP2 (NHP2 ribonucleoprotein)
- RPS19 (ribosomal protein S19)
- LRRC75A (leucine rich repeat containing 75A)
- YDJC (YdjC chitooligosaccharide deacetylase homolog)
- ARC (activity regulated cytoskeleton associated protein)
- IFRD2 (interferon related developmental regulator 2)
- UBC (ubiquitin C)

Decreased expression (37):
CLPTM1L, MAGED1, JPT1, REXO2, TPM1, PMEPA1, SMIM29, DNAJB2, FN1, EDN2, POTEF, HNRNPA2B1, CNN3, HSPB1, HSP90B1, HES6, HSPA1A, MYL6, RRM2, HNRNPD, PGK1, CDKN3, DDB2, IGFBP5, GSN,
DHRS2, CPA4, PKM, TUBB4B, LYPD1, NDN, KRT17, MAB21L4, GLS2, VCP, CKB, GPRC5A
